Organism: Homo sapiens
Source: Enrichr library LINCS L1000 Chem Pert
Set type: genes differentially expressed after treatment with a drug or compound
Resource: https://clue.io/

Up-regulated or higher (38):
- ADH5 (alcohol dehydrogenase 5 (class III), chi polypeptide)
- ARID5B (AT-rich interaction domain 5B)
- ASRGL1 (asparaginase and isoaspartyl peptidase 1)
- ATP2C1 (ATPase secretory pathway Ca2+ transporting 1)
- BMP15 (bone morphogenetic protein 15)
- BTBD2 (BTB domain containing 2)
- BTF3P11 (basic transcription factor 3 pseudogene 11)
- CD4 (CD4 molecule)
- CERS4 (ceramide synthase 4)
- CIB2 (calcium and integrin binding family member 2)
- CYP2W1 (cytochrome P450 family 2 subfamily W member 1)
- DCAF10 (DDB1 and CUL4 associated factor 10)
- DOCK9 (dedicator of cytokinesis 9)
- DSG2 (desmoglein 2)
- EAPP (E2F associated phosphoprotein)
- EDA (ectodysplasin A)
- EMC7 (ER membrane protein complex subunit 7)
- GUF1 (GTP binding elongation factor GUF1)
- KIF5C (kinesin family member 5C)
- LHCGR (luteinizing hormone/choriogonadotropin receptor)
- MGRN1 (mahogunin ring finger 1)
- MNAT1 (MNAT1 component of CDK activating kinase)
- NSUN6 (NOP2/Sun RNA methyltransferase 6)
- ODAD2 (outer dynein arm docking complex subunit 2)
- PLXNA1 (plexin A1)
- PLXNB1 (plexin B1)
- PTK2B (protein tyrosine kinase 2 beta)
- RAP1GAP (RAP1 GTPase activating protein)
- RFX1 (regulatory factor X1)
- RIMS2 (regulating synaptic membrane exocytosis 2)
- RNASEH2A (ribonuclease H2 subunit A)
- SLC27A3 (solute carrier family 27 member 3)
- SLC38A6 (solute carrier family 38 member 6)
- SOD2 (superoxide dismutase 2)
- SPINK2 (serine peptidase inhibitor Kazal type 2)
- SRC (SRC proto-oncogene, non-receptor tyrosine kinase)
- SYK (spleen associated tyrosine kinase)
- TRIM13 (tripartite motif containing 13)

Down-regulated or lower (92):
BLNK, AOX1, BMP1, MAP3K3, RETREG2, CCL19, NPR1, KCNA2, FAH, DLGAP1, MIS18A, HLA-DMA, BRAP, DNTTIP2, LARP1, LINC01565, DCPS, CITED2, ATXN7L1, MOG, DEPDC5, ACSBG1, ADAMTS7, ACAA2, FHL1,
GM2A, IL13RA1, ZNHIT2, ASPN, ACRV1, GABRA4, AK2, F11R, CHD8, IKBKE, DCAF6, CLN5, CPNE6, APAF1, HESX1, CCHCR1, ATF7IP, IFFO1, EED, IFNA2, CDC14A, CAPNS1, NPHS2, PPP1R7, ARHGAP25,
CRB1, CACNB1, BRD3OS, C11orf71, CALU, CSF2RA, IKBKB, BLOC1S1, ABCA5, NPHS1, EPB41L1, HBS1L, HLTF, ANGEL2, LMF2, SMARCD2, CPOX, CD84, COPZ1, HSPG2, PLEKHH3, CAPRIN1, APEH, H2BC8, P2RY13,
ITGB4, ABHD2, FAM234B, KIF14, CD164, LAMP5, CACNA1I, CUL3, CYLD, TSPAN4, APMAP, ITGA6, DUOX2, L1CAM, HLF, BMAL1, PNLIPRP2

Set: CPC006 HCC515 6H-chr 2797-80.0
